# CRCGN015_MCF10A.TP53.M_24H:M15

Organism: Homo sapiens
Source: Harmonizome dataset Carcinogenome Chemical Perturbation Carcinogenicity Signatures
Set type: small molecule perturbation
Association: gene-small molecule perturbation associations by differential expression of gene following small molecule perturbation
Measurement: gene expression by L1000 assay

1,2-dichloroethane 10.76 um perturbation at 24 h in MCF10A.TP53.M (Carcinogenome)

Increased expression (26):
STAP2, HBA1, CNPY3, KDM5D, EIF1AY, BTK, HOXA5, DDX3Y, SRC, HBB, NMD3, TBPL1, SCAND1, NRIP3, CCDC85B, USP9Y, HEBP1, GET1, NOC3L, TPD52L2, NRIP1, CREG1, RLIG1, IVL, MAPKAP1,
PCK2

Decreased expression (29):
- PMM2 (phosphomannomutase 2)
- DSG2 (desmoglein 2)
- CCNB1 (cyclin B1)
- GNAS (GNAS complex locus)
- XPNPEP1 (X-prolyl aminopeptidase 1)
- SGK1 (serum/glucocorticoid regulated kinase 1)
- STXBP2 (syntaxin binding protein 2)
- THAP11 (THAP domain containing 11)
- ANKRD10 (ankyrin repeat domain 10)
- HSPA1A (heat shock protein family A (Hsp70) member 1A)
- PGAP6 (post-GPI attachment to proteins 6)
- SMC1A (structural maintenance of chromosomes 1A)
- KDM5C (lysine demethylase 5C)
- ADRA2A (adrenoceptor alpha 2A)
- ERBB2 (erb-b2 receptor tyrosine kinase 2)
- ZRSR2 (zinc finger CCCH-type, RNA binding motif and serine/arginine rich 2)
- HCK (HCK proto-oncogene, Src family tyrosine kinase)
- INS (insulin)
- KDM6A (lysine demethylase 6A)
- USP9X (ubiquitin specific peptidase 9 X-linked)
- NKAPD1 (NKAP domain containing 1)
- IGF2 (insulin like growth factor 2)
- SEPHS2 (selenophosphate synthetase 2)
- SERPINA4 (serpin family A member 4)
- RAB4B (RAB4B, member RAS oncogene family)
- ATP5F1E (ATP synthase F1 subunit epsilon)
- CTRL (chymotrypsin like)
- MUC16 (mucin 16, cell surface associated)
- AGGF1 (angiogenic factor with G-patch and FHA domains 1)
